# LJP009 HT29 24H-BI-2536-10

Organism: Homo sapiens
Source: Enrichr library LINCS L1000 Chem Pert
Set type: genes differentially expressed after treatment with a drug or compound
Resource: https://clue.io/

Up-regulated or higher (91):
- ABCG1 (ATP binding cassette subfamily G member 1)
- AGR2 (anterior gradient 2, protein disulphide isomerase family member)
- AMIGO2 (adhesion molecule with Ig like domain 2)
- ANKRD10 (ankyrin repeat domain 10)
- APOD (apolipoprotein D)
- AQP3 (aquaporin 3 (Gill blood group))
- ASS1 (argininosuccinate synthase 1)
- ATP2B1 (ATPase plasma membrane Ca2+ transporting 1)
- BASP1 (brain abundant membrane attached signal protein 1)
- C1QB (complement C1q B chain)
- CCNG2 (cyclin G2)
- CD55 (CD55 molecule (Cromer blood group))
- CDKN1A (cyclin dependent kinase inhibitor 1A)
- CHGB (chromogranin B)
- CREB3L2 (cAMP responsive element binding protein 3 like 2)
- CST3 (cystatin C)
- CTH (cystathionine gamma-lyase)
- CTSA (cathepsin A)
- CTSB (cathepsin B)
- CTSL (cathepsin L)
- DCLK1 (doublecortin like kinase 1)
- DDIT4 (DNA damage inducible transcript 4)
- DNAJB9 (DnaJ heat shock protein family (Hsp40) member B9)
- DNAJC12 (DnaJ heat shock protein family (Hsp40) member C12)
- DUSP10 (dual specificity phosphatase 10)
- ENPP1 (ectonucleotide pyrophosphatase/phosphodiesterase 1)
- F13A1 (coagulation factor XIII A chain)
- FAM114A1 (family with sequence similarity 114 member A1)
- FCER1G (Fc epsilon receptor Ig)
- FNDC3B (fibronectin type III domain containing 3B)
- FOXO4 (forkhead box O4)
- FTH1 (ferritin heavy chain 1)
- GABARAPL1 (GABA type A receptor associated protein like 1)
- GFPT1 (glutamine--fructose-6-phosphate transaminase 1)
- GLRX (glutaredoxin)
- GRIA2 (glutamate ionotropic receptor AMPA type subunit 2)
- GRN (granulin precursor)
- H2AC6 (H2A clustered histone 6)
- HBB (hemoglobin subunit beta)
- HERPUD1 (homocysteine inducible ER protein with ubiquitin like domain 1)
- HMGCS1 (3-hydroxy-3-methylglutaryl-CoA synthase 1)
- IDS (iduronate 2-sulfatase)
- IRS2 (insulin receptor substrate 2)
- JMJD1C (jumonji domain containing 1C)
- KDELR3 (KDEL endoplasmic reticulum protein retention receptor 3)
- KLHL24 (kelch like family member 24)
- LAMP2 (lysosome associated membrane protein 2)
- LDLR (low density lipoprotein receptor)
- MAGED1 (MAGE family member D1)
- MAGED2 (MAGE family member D2)
- MAP1B (microtubule associated protein 1B)
- MAPK6 (mitogen-activated protein kinase 6)
- MIR22HG (MIR22 host gene)
- MLPH (melanophilin)
- MUC5B (mucin 5B, oligomeric mucus/gel-forming)
- MXI1 (MAX interactor 1, dimerization protein)
- NAMPT (nicotinamide phosphoribosyltransferase)
- NEFL (neurofilament light chain)
- NR4A2 (nuclear receptor subfamily 4 group A member 2)
- NUPR1 (nuclear protein 1, transcriptional regulator)
- P4HA2 (prolyl 4-hydroxylase subunit alpha 2)
- PEG3 (paternally expressed 3)
- PHACTR2 (phosphatase and actin regulator 2)
- PHGDH (phosphoglycerate dehydrogenase)
- PPP3CA (protein phosphatase 3 catalytic subunit alpha)
- PRSS8 (serine protease 8)
- RABAC1 (Rab acceptor 1)
- RAP1GAP (RAP1 GTPase activating protein)
- RNASE1 (ribonuclease A family member 1, pancreatic)
- RPS4Y1 (ribosomal protein S4 Y-linked 1)
- SAT1 (spermidine/spermine N1-acetyltransferase 1)
- SEC24A (SEC24 homolog A, COPII component)
- SEC24D (SEC24 homolog D, COPII component)
- SELENOP (selenoprotein P)
- SERP1 (stress associated endoplasmic reticulum protein 1)
- SIK1 (salt inducible kinase 1)
- SLC24A3 (solute carrier family 24 member 3)
- SLC7A11 (solute carrier family 7 member 11)
- SPEN (spen family transcriptional repressor)
- SQSTM1 (sequestosome 1)
- SYT1 (synaptotagmin 1)
- TACSTD2 (tumor associated calcium signal transducer 2)
- TENT5A (terminal nucleotidyltransferase 5A)
- TFF1 (trefoil factor 1)
- TFF3 (trefoil factor 3)
- TGM2 (transglutaminase 2)
- TM9SF2 (transmembrane 9 superfamily member 2)
- TMEM87A (transmembrane protein 87A)
- TNFSF10 (TNF superfamily member 10)
- TPP1 (tripeptidyl peptidase 1)
- WIPI1 (WD repeat domain, phosphoinositide interacting 1)

Down-regulated or lower (89):
- AK4 (adenylate kinase 4)
- ARHGDIA (Rho GDP dissociation inhibitor alpha)
- ATAD2 (ATPase family AAA domain containing 2)
- BIRC5 (baculoviral IAP repeat containing 5)
- CAV1 (caveolin 1)
- CCDC86 (coiled-coil domain containing 86)
- CCNA2 (cyclin A2)
- CCT5 (chaperonin containing TCP1 subunit 5)
- CDC25A (cell division cycle 25A)
- CDC45 (cell division cycle 45)
- CDC6 (cell division cycle 6)
- CDC7 (cell division cycle 7)
- CDCA3 (cell division cycle associated 3)
- CDCA4 (cell division cycle associated 4)
- CDK1 (cyclin dependent kinase 1)
- CENPA (centromere protein A)
- CENPU (centromere protein U)
- CHEK1 (checkpoint kinase 1)
- CHEK2 (checkpoint kinase 2)
- CLC (Charcot-Leyden crystal galectin)
- DLGAP5 (DLG associated protein 5)
- DNAJC9 (DnaJ heat shock protein family (Hsp40) member C9)
- DTL (denticleless E3 ubiquitin protein ligase adapter)
- EFEMP1 (EGF-like fibulin extracellular matrix protein 1)
- EIF1AX (eukaryotic translation initiation factor 1A X-linked)
- EZH2 (enhancer of zeste 2 polycomb repressive complex 2 subunit)
- FABP5 (fatty acid binding protein 5)
- FEN1 (flap structure-specific endonuclease 1)
- FHL1 (four and a half LIM domains 1)
- FOXM1 (forkhead box M1)
- GINS1 (GINS complex subunit 1)
- GINS2 (GINS complex subunit 2)
- GJA1 (gap junction protein alpha 1)
- H4C3 (H4 clustered histone 3)
- HLA-DQA1 (major histocompatibility complex, class II, DQ alpha 1)
- ID1 (inhibitor of DNA binding 1)
- ID3 (inhibitor of DNA binding 3)
- IL13RA2 (interleukin 13 receptor subunit alpha 2)
- ITGAE (integrin subunit alpha E)
- KIF20A (kinesin family member 20A)
- LMNB1 (lamin B1)
- MAD2L1 (mitotic arrest deficient 2 like 1)
- MAL (mal, T cell differentiation protein (MAL blood group))
- MCM10 (minichromosome maintenance 10 replication initiation factor)
- MCM2 (minichromosome maintenance complex component 2)
- MCM3 (minichromosome maintenance complex component 3)
- MCM4 (minichromosome maintenance complex component 4)
- MCM5 (minichromosome maintenance complex component 5)
- MCM6 (minichromosome maintenance complex component 6)
- MRTO4 (MRT4 homolog, ribosome maturation factor)
- MSH2 (mutS homolog 2)
- MYBL1 (MYB proto-oncogene like 1)
- MYBL2 (MYB proto-oncogene like 2)
- NCAPH (non-SMC condensin I complex subunit H)
- NUP85 (nucleoporin 85)
- OIP5 (Opa interacting protein 5)
- PBK (PDZ binding kinase)
- PCNA (proliferating cell nuclear antigen)
- PLK1 (polo like kinase 1)
- POLE2 (DNA polymerase epsilon 2, accessory subunit)
- POLE3 (DNA polymerase epsilon 3, accessory subunit)
- PRIM1 (DNA primase subunit 1)
- PRKAR2B (protein kinase cAMP-dependent type II regulatory subunit beta)
- PSIP1 (PC4 and SRSF1 interacting protein 1)
- PTTG1 (PTTG1 regulator of sister chromatid separation, securin)
- RAB5C (RAB5C, member RAS oncogene family)
- RAD51AP1 (RAD51 associated protein 1)
- RFC2 (replication factor C subunit 2)
- RFC3 (replication factor C subunit 3)
- RFC5 (replication factor C subunit 5)
- S100A7 (S100 calcium binding protein A7)
- S100A8 (S100 calcium binding protein A8)
- S100A9 (S100 calcium binding protein A9)
- SHC1 (SHC adaptor protein 1)
- SNRPB (small nuclear ribonucleoprotein polypeptides B and B1)
- SPC25 (SPC25 component of NDC80 kinetochore complex)
- SPDL1 (spindle apparatus coiled-coil protein 1)
- SRM (spermidine synthase)
- STEAP1 (STEAP family member 1)
- SUV39H1 (SUV39H1 histone lysine methyltransferase)
- TACC3 (transforming acidic coiled-coil containing protein 3)
- TAGLN2 (transgelin 2)
- THBS1 (thrombospondin 1)
- TMPO (thymopoietin)
- TPX2 (TPX2 microtubule nucleation factor)
- TRIP13 (thyroid hormone receptor interactor 13)
- XIST (X inactive specific transcript)
- YKT6 (YKT6 vesicular SNARE protein)
- YWHAE (tyrosine 3-monooxygenase/tryptophan 5-monooxygenase activation protein epsilon)
